S-isopropylisothiourea
Homo sapiens, Enrichr library LINCS L1000 Chem Pert Consensus Sigs

Set type: genes differentially expressed after treatment with a drug or compound
Resource: https://maayanlab.cloud/sigcom-lincs/#/Download

Up-regulated or higher (248):
SOX17, ZFP36L1, SPOCK1, HNRNPA2B1, LRRC17, SMS, SLC20A1, IGF1R, ATMIN, SPRY4, CDH5, APOLD1, CDK2, TRIB1, SMC1A, GREB1, CARD10, CD93, FHL2, IFITM2, DKK1, SLC25A32, TFAP2A, THBS1, KRT17,
ISOC1, GTF3A, EOGT, SPON1, PDZD2, SCML1, AMOTL2, PHLDA1, CDC42EP1, ELOC, SRF, REEP1, GOLT1B, SLC39A8, FABP5, ANPEP, JUNB, LIF, KRT7, CAVIN1, CCNE1, AMACR, FLNA, EML3, CETN3,
PAEP, ADO, ITPR3, CAVIN3, PON2, CCNA1, HNRNPAB, G3BP1, TGFB1I1, SCG2, S100A10, HBB, TMEM158, MSLN, CCN1, PACSIN3, DUSP6, IL13RA2, ANXA3, RPIA, R3HDM4, ZYX, LDOC1, PDLIM2, PLXNC1,
HSPA1A, KRT14, SGK1, NAB1, PDGFA, DCBLD2, PELI1, HOPX, EGR3, ATG3, TYRP1, ANOS1, PPRC1, MARCKS, CLDN3, IGF1, SEH1L, EGR2, STK10, ASCC3, CSRP1, SLC75A1, LGALS3, WWC1, IRAK1,
MICAL2, INHBB, EDN1, KRT81, CRIP2, AMIGO2, IER3, CDH6, CCL2, SERPINE1, LPL, SAMD4A, HBEGF, PALMD, DEK, PRDX2, NR4A1, LAMP5, KLK11, CRYBG1, AHNAK2, KRT23, ALDH1A3, SST, FAM111A,
NEFH, DUSP7, PSMB8, RAP2B, BCAM, SNCA, ERVMER34-1, GBP1, SFN, SORBS1, G0S2, PPBP, FHOD3, LXN, SUPV3L1, GCA, CLTB, DACH1, PMEPA1, FUT8, MUC16, RAP1A, WWTR1, LGALS3BP, DUSP5,
PDE4D, DKK4, CXCL8, PHLDA2, SNRPB, CD200, TNFAIP3, TM4SF1, PPM1B, EGR1, PDLIM5, PAK1IP1, DPYSL3, CCN2, PKIA, RRS1, TNFRSF12A, COL4A1, ADH5, IFI27, FEZ1, MTERF3, PGGHG, OGN, BGN,
WT1, PI3, ACSL1, TGM2, PLK2, TEAD4, MAL, IFITM1, CYP1A1, S100A2, TRIP10, TAGLN2, CADM1, AGRN, SLC35F2, SOCS3, SLC34A2, ZBED2, COL5A2, COL4A2, NAMPT, BCL2L1, RELB, FOLR1, ANXA5,
TACSTD2, MMD, DEGS1, LGALS1, GADD45A, IL32, COL5A1, F2RL1, PLAT, FCGR3B, VCAM1, CTPS1, TGFBI, NEDD9, PPA1, UFM1, NOP16, PDLIM7, HBD, CLIC5, ELOVL6, IL1B, PTGER4, LYPD1, KRT8,
PRELP, ARAP3, LAMC2, SACS, MCL1, SRPX2, TNFAIP2, TNFAIP6, BZW2, KLF10, SPHK1, PTX3, NFKBIE, ARHGEF10, SERPINA1, CDK17, FOSB, SIK1, TAX1BP3, CAMSAP2, HSD3B1, NES, TJP2

Down-regulated or lower (243):
PPFIBP2, A2M, TFF1, NTRK2, MMP1, COL4A3, PRPF8, PCK2, ACO1, PSRC1, RNASE6, BLNK, CRKL, TUT4, GLG1, POU2AF1, COL1A2, GLOD4, ITPR1, ATP2B4, NDRG2, SLC38A1, CHD4, GALNT12, RALGDS,
OAT, SEC62, PLPP3, PLCXD1, GOLIM4, SLC4A4, SCGB2A2, CEACAM6, GTF2E2, GSE1, NCOA3, NAV2, XBP1, TSPAN7, SETX, HSPA13, NTS, DEPTOR, AZGP1, ITM2C, FCGBP, TERF2, MID1IP1, IFT20, MAGED1,
CLCA2, HBP1, SCN3A, BRD2, TFF3, SAP30, EIF4EBP1, GALNT7, USP11, BRD4, ARNT2, ARMCX1, OLFM1, ERLIN2, ALOX5, HIP1R, HLA-DQA1, CXCL12, MAOA, MYB, MUC2, UBXN7, CSNK2A2, CPT1A, KRT20,
GLB1, C1QB, GABARAPL1, CD99, CCR2, AKR1B1, CALCOCO2, WSB1, ARMCX2, EIF1B, HERPUD1, FAM13A, FGFR1, ATP2A3, SOSTDC1, SATB1, CYFIP2, SNX2, USP47, EPS8, DDIT4, MAN2A1, TP53BP2, DIP2C, KRT15,
PLEKHA1, NIT1, CD52, CLCA1, PPFIA1, DUOX2, CIB1, FOXO3, ASPH, GOT1, ALDH2, LTF, PLPBP, RHOB, CHAC1, TRMT2B, SPINK4, PDGFRA, IDH1, KIF4A, CABIN1, ADH1C, OSBPL1A, TNFAIP8, NFE2L2,
PHKA1, NHERF1, DUSP10, RAD9A, ASNS, ALDH1A1, IRS2, GGA2, DNMT1, PRKCB, DDIT3, DOP1B, WIPF2, ERCC5, TF, SLC2A10, NRIP3, EIF4G1, RBP1, CTR9, LGMN, BEX1, MXI1, MPO, PSMD3,
AGR2, TIMP3, GLUL, SNX13, DNAJC3, PTN, MYOC, CDK2AP2, NUPR1, TGDS, ANO1, BUD31, KDM5D, TENT5A, YBX3, TSC22D3, DNAJB9, INSR, CA2, NCAM1, AKR7A3, ZDHHC11, SCD5, PUM1, PEG3,
GABRB1, BAALC, NBPF10, GAL, UCHL1, SLC1A4, GSDMB, TOX3, SPARCL1, COPB1, ALCAM, BAG3, LGR5, TMT1A, AKAP9, TMEM47, GNA11, AKR1B10, CEACAM1, PDIA4, ARMCX3, SPAG5, CFD, INSIG1, CWC25,
FAM117A, TBL1X, ARHGEF2, FOXO4, LONP1, ADAMDEC1, SCD, RYBP, MPC2, USP16, CTH, RUFY3, PPP1R3C, CLCN3, LGALS4, ARHGAP25, MT1M, EAF2, PEF1, STK39, PHGDH, TRIB3, S100A7, MT1F, ITM2A,
BTG1, LASP1, RTN3, ANKRD11, KLHL24, KPNA6, GJA1, PARL, MMP12, ZNF274, RAB11FIP1, PSAT1, JCHAIN, PI4KA, CITED2, PTTG1, TERF2IP, TPST2
